Organism: Homo sapiens
Source: CM4AI KOLF21J CRISPRi Gene Perturbation Atlas, Harmonizome

Up-regulated genes (345):
IYD NOTO SLC10A1 DYDC1 SNRPG VN1R2 PTGER4 CDKN2A DCHS1 GALNT9 HDAC10 DBNDD2 PLA2G3 SIX1 ZNF547 CD99L2 RPL8 MDK CBR4 SYTL4 FBXO6 CAV2 LYL1 CRHR1 BOD1
GPX2 MYL5 LOXL4 DDB2 RTN4RL1 LAMP3 AKR7L CCDC127 SPARCL1 EZH2 ZNF135 ACE SPDYE6 DTD2 EMC9 SEMA4F ZFYVE27 ATG4B TBPL2 PTH2 RAD9B RIPK1 SPHK1 LANCL3 RPS14
CITED1 TEKT5 ZNF343 ZNF7 AKR1D1 ARHGAP44 PAGR1 TSPAN10 PLA2G4C OR6J1 KCNJ11 PFDN5 CDCP2 RPL28 PSENEN DDX23 IGSF22 SLC22A25 ELAVL4 TFEB TMC8 GRM2 SPINK6 ADAMTS15 GPR108
PCDH20 MYL3 GFY ZNF396 MYZAP GTF3C4 ZDHHC21 NKIRAS2 TEX35 RPL19 GDF5 CATSPERD SPAG4 HCRTR1 SH3GL2 DNAI7 TAC3 CFAP184 AKAP14 PKLR RIBC1 AGPAT2 PRR18 RTL4 HYI
ACTG1 CIMAP1C TEX48 WASHC4 USP50 PCDHB4 ANGPTL4 TMPRSS6 CFAP52 LRRC38 SEL1L2 SPTBN5 SHC4 C1orf162 SLC10A7 NDUFS5 UBAP1L H4C13 CACNG2 DGKQ PHETA2 LOC124902694 CORO1A NPIPB8 UNC80
SPINK1 TMEM203 SGO1 DUOXA1 C19orf85 CNNM4 NDUFAF6 RNF128 GPC3 HIVEP3 GPBAR1 GDF9 MRC1 CD248 PARK7 PTGER1 TTC16 CRB3 TNFRSF11B GOLGA6L10 STRIT1 ARHGAP27 PDLIM4 SOCS1 MOCS1
CLDN5 S100A11 SLC26A9 HIGD1B CCDC74B SIDT1 CNR1 CCDC63 CLEC20A GP1BA GPR18 RGPD4 CIMIP5 NCDN CTSO TMIE EPHA3 NAV1 MYH3 PIWIL4 CDH15 PDE6C PCDHGB2 CD34 RAI2
RPL38 CHST2 GPRASP3 C2CD2L YWHAQ CFAP77 BTF3L4 DDX21 EIF5A2 FZD4 DRD4 EFCAB9 WT1 ZNF98 CIITA MRPL4 CCDC163 NWD1 WDR6 FUNDC1 FMO2 TAF1L HSPE1 MGAM ABHD15
ATP4B SKP1 APOBEC3A FXYD2 KDELR2 CSAG2 FABP5 CSTB PCDHA2 APBB1IP CTXND2 INPP4A DOCK9 LHX1 RIN1 RIC1 SYT12 H2BC12 ABCC8 TRPV3 DBX2 OXCT2 RPL39 WNK4 PAX5
FAM131C ANKS4B TMPRSS4 ZNF211 KLHL17 FNDC8 MATN4 MAP2K3 SPACDR LMBR1 CASQ1 HPCAL4 IRF9 SMIM41 PAPOLB UQCRC1 SLC9A7 PPP1R14B FAM216B SLTM SLC33A2 SOWAHD PTPN7 SUSD4 ZNF750
LDOC1 KCNK15 SRSF7 GJB5 ELAPOR1 FRS3 PXDC1 GDF6 GAGE10 C1QTNF3 IGFBP2 SRP68 ZPBP NIBAN3 DSN1 C1R HSP90AB1 EFHB DHDH DCP2 HP OPTC PSMD6 GABRD TOMM7
P2RX7 PKD2L1 ZNF534 FAM151A ACO1 FNDC11 CD70 ODAD1 TEX10 TMEM215 DEPDC7 OSBPL7 PTGER2 SCG2 ASCL1 CILP2 IRX3 BNC1 CDK20 SCIMP SAMD4A DNER APBB3 FSHR PHYH
SP140L LRCH3 CELA3B FAM110D CNTFR KMO ELFN1 CCNB3 CHRNB4 CPTP LRP10 TRAM1L1 SERPINA5 NTRK2 PLEKHN1 MYT1L POSTN RHOF GGACT ZNF222 RP1 TSGA13 RPA4 PALLD STK31
RHEX DAPL1 ASMT NLRC3 CHMP6 TMEM161A GOLGA8H CER1 FAM222A AMDHD1 AGTR1 GDPD4 SLA SEC61B ESS2 CD96 PCDHB11 KLK13 MDM4 TRPA1

Silenced gene: AAMP
